Methotrexate-27 mg/kg in Corn Oil-Rat-Bone marrow-1d
Rattus norvegicus, Enrichr library DrugMatrix

Set type: genes differentially expressed in rat or human cells and tissues after a compound
Resource: https://ntp.niehs.nih.gov/drugmatrix/

Up-regulated or higher (300):
Clic2, Katnbl1, Ube2r2, C1h19orf12, Mgst1, Arl2bp, Ralb, Mob1a, Csde1, Rraga, Col4a1, Dennd4b, Dynll1, Cpne3, LOC100912041, Atp13a1, Ppp2r1b, Ctsf, Git2, Wdr45, Mat2b, Hipk1, Zfp36, Kansl2, Rnf10,
Lypla2, HIST1H4B, Cox7a2l, Mgat3, Ostf1, Ccng1, Phospho1, Idh3g, Psmc1, Hmgb2, Flna, Mknk1, Irf1, Nek7, Slc40a1, Rps10, Atp6ap2, Exoc3l4, Pip4k2a, Pnrc2, Cd53, Ucp2, Gstp1, Dapk1, Lgals3bp,
Stt3b, Ppp1cc, Slc6a18, Ubqln4, Arap1, Prkd2, Slc3a2, Gpx3, Septin1, Rnf114, Osbpl9, Psmg1, Camk2g, Nedd4, Canx, Stat2, Gadd45a, Dennd5a, Acp5, Rmnd5a, Gnb1, Brd2, Slc7a7, Scn4a, Rhoc,
Prf1, Psme1, Tnc, Fcgrt, Rtl8a, Tmem50a, Tubb5, Maf1, Ebf3, H1f0, Mmp2, Hmox1, Arhgap45, Mpp1, Gpx8, Dohh, C1qa, RT1-Da, Papss1, Septin5, Cd63, Cxhxorf38, Polr2g, Gda, Pgam1,
Ctla2a, Cnpy3, Hemgn, Clybl, C5ar1, Kat2b, Tcaf1, Unc119, Gpnmb, Psma6, Ifit2, Bri3, Isca1, Dhrs1, Helz2, Srgn, Selenow, Mmp9, Npc2, Tyrobp, Cuta, Rnf5, Rrp7a, Asic3, Klf7,
Pnpla2, Npy, Alox5ap, Arhgdib, Selenop, Nkg7, Apoe, Marcks, Cebpd, Atp5pb, Fcgr3a, Tubb4b, Thpol1, Clp1, Rpl21, Ctss, LOC120101643, Stk10, Id3, Rpl6, Vps9d1, Wbp2, Irf7, Capn15, Acta1,
Cavin3, Gsta2, Tpm4, Cxcl12, Iqgap3, C1qc, Rps19, Sert1, Fech, Fbxl5, Pmp22, Stmp1, Rheb, Cdc42, Lsp1, Rab11a, Tor1aip1, Glmp, Lamp1, Ptpn18, Ypel3, Mkrn1, Tagln, Pcolce, Alas2,
Uqcrc2, Rsad2, Pik3cd, Sh2d3c, Rhog, Rgr, LOC366772, Nherf1, Anxa1, Ly86, Hspa8, Rgs19, Lrg1, Fcna, Sparc, Cd47, Arl8a, Nptxr, Lilrb4, Cc2d1b, Adgre5, Thada, Clec4a3, Med25, Triobp,
Alox15, Dnase1l3, Grn, Vcam1, Hp, Tmem176a, Mrpl17, LOC641523, Tpt1, Cd74, Psmb9, Cd36, Ttyh3, Lat, Tpm2, Usp18, Fmo1, Coa5, RGD1561181, Degs1, C1qb, Ap2m1, Chst12, Copb2, Vdac2,
Orm1, Cdk19, Prdx2, Erp29, Farsb, Sub1, Gtpbp2, Ube2z, Ttc1, Tprg1l, Rec114, Eif4ebp1, Lcn2, Creg1, Vps51, Dock8, Gpsm3, Cpa3, Cd320, Hck, Cdr2, Snx3, Taldo1, Kmt5c, Zfp414,
Cma1, Ppp1r18, Zfp36l1, Itgb2, Sp110, Echdc2, Pkd2, Gss, Vstm4, Khk, Psmd11, Il16, Lamtor1, Dpp7, Yipf5, S100a9, Ldha, Fnbp4, Pld2, Deaf1, Samd9, Pilrb2l2, Clns1a, Adamts9, Vim,
Txnip, Fcgr1a, Smco4, Aif1, Pitpnm1, Dusp2, Fmnl1, Vps29, Myadm, Spc24, Stat3, Pnrc1, Atp6v1c1, Ppp3ca, LOC100910973, Ifit3, Fbxw11, Bnip3l, Cdc25b, Slc6a8, Smad5, Rassf5, Ccl6, Pttg1ip, Map4k2

Down-regulated or lower (300):
Spcs3, Rpl12, Chst10, Atp5f1c, Emb, Glul, Afg3l2, Eif4a1, Ca2, Rnps1, Fam117a, Adsl, Wbp1l, Dek, Dstn, Rpsa, Ddx39a, Ldhal1, Nap1l1, Calm3, Auh, Prpf38b, LOC120102456, Fth1, Eif3g,
Vdac3, Rbbp7, Chordc1, Eif2s1, Rbm8a, Ypel4, Lcp1, Eef1g, Rps11, Lsm14a, Atp5mc1, Commd5, Serf2, Tmem14c, Sf3b2, Chchd3, Irak1, Mif, Rpl29, Skap2, Alad, Manf, Rps20, Tardbp, Rbm10,
Mta2, Park7, Atp2b1, Tmed2, Ptpa, Atp5f1a, Nlgn2, Nop10, Rab6a, Guk1, Acly, Ndufb7, Ybx3, Timm17a, Nup107, Trak2, Rps5, Cenpt, Nup210, Ciao2a, Zfp638, Rps6, Ncapd2, Hnrnpk, Rps15,
Selenof, Hnrnpm, Tmem256, Zfand6, S100a4, Usp7, Hmbs, Lig1, Arpc1b, Ncbp1, Prr13, Tgoln2, Ran, Dnmt1, Mrps35, Rbm3, Mcm5, Hmgn1, Cdc45, Minpp1, Mmp14, Fam120a, Nxt1, Akt2, Rps3a,
Sec11a, Rpl35a, Eif3h, Psmb7, Ankrd10, Limd2, Dync1i2, Mybl2, Eef1b2, Brk1, Memo1, Prps1, Luc7l2, Son, Hk1, Bcap31, Ybx1, Zc3h15-ps3, H2az2, Sdhd, Dalrd3, Fgl2, Akap17a, Banf1, Fbxw5,
Sod1, Glod5, Orc6, Abcb10, Fen1, Gusb, Dctpp1, HIAT1, Psmd4, Uba2, Ewsr1, Pon2, Trpm7, Gripap1, Mier1, Atp5mf, Tacr1, Raly, Topbp1, Pcbp1, Hrg, Atosb, Churc1, Brd7, Tagln2,
Haus4, Igfbp5, Ogt, Rps7-ps20, Rps8, Eri1, Incenp, Rps17, Cr1l, Ptcd3, Cxxc5, H2ax, Prg2, Sertad2, Hmgb1, Ccz1, Otud4, Pnp, Cks2, Rpl32, Rbm39, Tuba1b, Btf3, Hypk, Fam111a,
Plac8, Macroh2a1, Cic, Tnfsf13, Nme2, Hspe1, Cnn2, Ndufv2, Slc30a9, Ccna2, Anp32e, Rnf130, Snrpel1, Rrm1, Itgb1, Cltc, Psme4, Tacc3, Dnajc9, Hmga2, Top1, Nmnat3, Med24, Tceal8, Tcp1,
Ggh, Tmcc2, Jchain, Psmb4, Atp5mc3, Nfyb, Cbfb, Xpo1, Pabir1, Krcc1, Lgals3, Hspa5, Dhx38, Dut, Gabarap, Popdc2, Plbd1, Syvn1, LOC685548, Sfpq, Pacc1, Rpl23, Mki67, Cotl1, Rfc1, Prph,
Txn1, Qki, Snrnp27, Nnt, Tcf19, Psmc4, Snw1, Sltm, Cd2bp2, Usp32, Pglyrp1, Gclc, Kpna3, Ptpn11, Snrpb, Coxfa4l3, Urod, Lyz2, Rpia, Selenoh, Brox, Rnaset2, Rsbn1, Pck2, Hopx,
Kifc1, Gmfg, Stmn1, Uqcrh, Wapl, Ciao2b, Fcnb, Fbl, Ankrd13c, Cdca4, Atg12, Cox7b, Arl6ip5, Hnrnpf, Babam2, Nfe2, Tcp11l2, Nop58, Wdr1, Ncaph2, Eif5b-ps1, Psma4, Tmod1, Ctsz, Psmc2,
Ibsp, Tfrc, Rsl1d1, Mrpl41, Cdv3l1, Acyp1, Usp33, Adss2, Arrb2, Cnot10, Fem1b, Serbp1, Pts, Ube2j2, Dazap1, Tpcn1, Cggbp1, Cfl1, Pdcd2, Clta, Esd, Lig4, Stard7, Os9
